LJP006 MCF7 24H-CGP-60474-0.04
Homo sapiens, Enrichr library LINCS L1000 Chem Pert

Set type: genes differentially expressed after treatment with a drug or compound
Resource: https://clue.io/

Up-regulated or higher (120):
- ADD3 (adducin 3)
- AHR (aryl hydrocarbon receptor)
- AK5 (adenylate kinase 5)
- AKAP12 (A-kinase anchoring protein 12)
- ALDH1A3 (aldehyde dehydrogenase 1 family member A3)
- ALDH5A1 (aldehyde dehydrogenase 5 family member A1)
- ANKRD10 (ankyrin repeat domain 10)
- AXL (AXL receptor tyrosine kinase)
- BBX (BBX high mobility group box domain containing)
- BEX1 (brain expressed X-linked 1)
- BHLHE40 (basic helix-loop-helix family member e40)
- BMP2 (bone morphogenetic protein 2)
- C3 (complement C3)
- CCN1 (cellular communication network factor 1)
- CD44 (CD44 molecule (IN blood group))
- CDC14B (cell division cycle 14B)
- CDKN1A (cyclin dependent kinase inhibitor 1A)
- CFI (complement factor I)
- CGA (glycoprotein hormones, alpha polypeptide)
- CLEC2B (C-type lectin domain family 2 member B)
- COLEC12 (collectin subfamily member 12)
- CSNK2A2 (casein kinase 2 alpha 2)
- CXCL8 (C-X-C motif chemokine ligand 8)
- CYBB (cytochrome b-245 beta chain)
- DHRS3 (dehydrogenase/reductase 3)
- DUSP10 (dual specificity phosphatase 10)
- DUSP2 (dual specificity phosphatase 2)
- ECM1 (extracellular matrix protein 1)
- EGFR (epidermal growth factor receptor)
- ELK3 (ETS transcription factor ELK3)
- EMP1 (epithelial membrane protein 1)
- F3 (coagulation factor III, tissue factor)
- FEZ1 (fasciculation and elongation protein zeta 1)
- FOS (Fos proto-oncogene, AP-1 transcription factor subunit)
- FOSB (FosB proto-oncogene, AP-1 transcription factor subunit)
- FYB1 (FYN binding protein 1)
- GBP1 (guanylate binding protein 1)
- GDF15 (growth differentiation factor 15)
- GNG11 (G protein subunit gamma 11)
- GPNMB (glycoprotein nmb)
- H1-2 (H1.2 linker histone, cluster member)
- HBE1 (hemoglobin subunit epsilon 1)
- HLA-B (major histocompatibility complex, class I, B)
- HLA-C (major histocompatibility complex, class I, C)
- HLA-F (major histocompatibility complex, class I, F)
- HLA-G (major histocompatibility complex, class I, G)
- IFI16 (interferon gamma inducible protein 16)
- IGF2BP3 (insulin like growth factor 2 mRNA binding protein 3)
- IGFBP7 (insulin like growth factor binding protein 7)
- IL2RG (interleukin 2 receptor subunit gamma)
- ITM2A (integral membrane protein 2A)
- KCNMA1 (potassium calcium-activated channel subfamily M alpha 1)
- KCTD12 (potassium channel tetramerization domain containing 12)
- LDHB (lactate dehydrogenase B)
- LGMN (legumain)
- LPAR6 (lysophosphatidic acid receptor 6)
- MAFB (MAF bZIP transcription factor B)
- MLLT11 (MLLT11 transcription factor 7 cofactor)
- MMP1 (matrix metallopeptidase 1)
- MN1 (MN1 proto-oncogene, transcriptional regulator)
- MPDZ (multiple PDZ domain crumbs cell polarity complex component)
- MT1E (metallothionein 1E)
- MT1F (metallothionein 1F)
- MT1G (metallothionein 1G)
- MT1H (metallothionein 1H)
- MT1X (metallothionein 1X)
- NAV3 (neuron navigator 3)
- NR4A2 (nuclear receptor subfamily 4 group A member 2)
- NR4A3 (nuclear receptor subfamily 4 group A member 3)
- NSG1 (neuronal vesicle trafficking associated 1)
- P2RX5 (purinergic receptor P2X 5)
- PCCA (propionyl-CoA carboxylase subunit alpha)
- PCGF2 (polycomb group ring finger 2)
- PCK1 (phosphoenolpyruvate carboxykinase 1)
- PELI2 (pellino E3 ubiquitin protein ligase family member 2)
- PID1 (phosphotyrosine interaction domain containing 1)
- PIK3IP1 (phosphoinositide-3-kinase interacting protein 1)
- PLAT (plasminogen activator, tissue type)
- PRAME (PRAME nuclear receptor transcriptional regulator)
- PRKCB (protein kinase C beta)
- PSMB8 (proteasome 20S subunit beta 8)
- PSMB9 (proteasome 20S subunit beta 9)
- PTGS1 (prostaglandin-endoperoxide synthase 1)
- PTGS2 (prostaglandin-endoperoxide synthase 2)
- PTN (pleiotrophin)
- PTP4A2 (protein tyrosine phosphatase 4A2)
- PTPRD (protein tyrosine phosphatase receptor type D)
- RAMP1 (receptor activity modifying protein 1)
- RCBTB2 (RCC1 and BTB domain containing protein 2)
- RETREG1 (reticulophagy regulator 1)
- RGS2 (regulator of G protein signaling 2)
- RHOV (ras homolog family member V)
- RPS11 (ribosomal protein S11)
- SCG2 (secretogranin II)
- SCG5 (secretogranin V)
- SERPINF1 (serpin family F member 1)
- SGK1 (serum/glucocorticoid regulated kinase 1)
- SLC1A3 (solute carrier family 1 member 3)
- SLC35G2 (solute carrier family 35 member G2)
- SLC3A1 (solute carrier family 3 member 1)
- SPON1 (spondin 1)
- SPRY1 (sprouty RTK signaling antagonist 1)
- SPRY2 (sprouty RTK signaling antagonist 2)
- SRSF11 (serine and arginine rich splicing factor 11)
- STC1 (stanniocalcin 1)
- TBC1D9B (TBC1 domain family member 9B)
- TFPI (tissue factor pathway inhibitor)
- TFPI2 (tissue factor pathway inhibitor 2)
- TGFBR3 (transforming growth factor beta receptor 3)
- TMT1A (thiol methyltransferase 1A)
- TOX (thymocyte selection associated high mobility group box)
- TSPAN7 (tetraspanin 7)
- TUSC3 (tumor suppressor candidate 3)
- VNN1 (vanin 1)
- VWA5A (von Willebrand factor A domain containing 5A)
- WLS (Wnt ligand secretion mediator)
- WNT5A (Wnt family member 5A)
- WT1 (WT1 transcription factor)
- ZEB2 (zinc finger E-box binding homeobox 2)
- ZMAT3 (zinc finger matrin-type 3)

Down-regulated or lower (62):
ADGRG2 ALCAM ANXA3 ARID4B ATP1B1 CA2 CALML5 CD24 CDC25A CEACAM1 CEACAM5 CEACAM6 CLIC3 COL9A3 DKK1 DNAJB1 EEF1D FABP7 FAS FGFR2 FGG H1-0 HSPA8 IMPA2 INHBB
JCHAIN KRT14 KRT23 KRT7 LTF MCM7 MSRB1 MTHFD2 MUC5B NEDD9 NET1 NXN OPN3 PCM1 PCNA PDGFA PON2 PRKCZ PUF60 S100P SCEL SERPINB5 SFN SLC5A6 SQLE
STIP1 TACC2 TACSTD2 TFAP2C TUBB3 TUBB4B UGDH USP1 USP7 WASHC4 WSB1 ZDHHC6
